Organism: Homo sapiens
Source: Enrichr library LINCS L1000 Chem Pert
Set type: genes differentially expressed after treatment with a drug or compound
Resource: https://clue.io/

Up-regulated or higher (72):
- ABHD4 (abhydrolase domain containing 4, N-acyl phospholipase B)
- ADA (adenosine deaminase)
- AMIGO2 (adhesion molecule with Ig like domain 2)
- ANGPT1 (angiopoietin 1)
- ANGPTL2 (angiopoietin like 2)
- ARID5B (AT-rich interaction domain 5B)
- ASPN (asporin)
- C1RL (complement C1r subcomponent like)
- CDKN1C (cyclin dependent kinase inhibitor 1C)
- CEBPD (CCAAT enhancer binding protein delta)
- CFD (complement factor D)
- CLIP2 (CAP-Gly domain containing linker protein 2)
- COL10A1 (collagen type X alpha 1 chain)
- COL11A1 (collagen type XI alpha 1 chain)
- COQ8A (coenzyme Q8A)
- CPT1A (carnitine palmitoyltransferase 1A)
- CRYAB (crystallin alpha B)
- CTH (cystathionine gamma-lyase)
- CTSA (cathepsin A)
- CTSD (cathepsin D)
- CYBB (cytochrome b-245 beta chain)
- DCN (decorin)
- FOSL2 (FOS like 2, AP-1 transcription factor subunit)
- GADD45B (growth arrest and DNA damage inducible beta)
- GAS1 (growth arrest specific 1)
- GLS (glutaminase)
- GRN (granulin precursor)
- H2AC6 (H2A clustered histone 6)
- H2BC5 (H2B clustered histone 5)
- HMOX1 (heme oxygenase 1)
- HTATIP2 (HIV-1 Tat interactive protein 2)
- IFI6 (interferon alpha inducible protein 6)
- IFIT3 (interferon induced protein with tetratricopeptide repeats 3)
- IFITM1 (interferon induced transmembrane protein 1)
- IFITM2 (interferon induced transmembrane protein 2)
- IRF7 (interferon regulatory factor 7)
- ISG15 (ISG15 ubiquitin like modifier)
- KLHL24 (kelch like family member 24)
- LAMP2 (lysosome associated membrane protein 2)
- MAP3K8 (mitogen-activated protein kinase kinase kinase 8)
- NEFH (neurofilament heavy chain)
- NNMT (nicotinamide N-methyltransferase)
- NPR3 (natriuretic peptide receptor 3)
- NR4A2 (nuclear receptor subfamily 4 group A member 2)
- NUPR1 (nuclear protein 1, transcriptional regulator)
- ORAI3 (ORAI calcium release-activated calcium modulator 3)
- P4HA1 (prolyl 4-hydroxylase subunit alpha 1)
- PAPSS2 (3'-phosphoadenosine 5'-phosphosulfate synthase 2)
- PBXIP1 (PBX homeobox interacting protein 1)
- PIEZO2 (piezo type mechanosensitive ion channel component 2)
- PLAAT3 (phospholipase A and acyltransferase 3)
- PLIN2 (perilipin 2)
- PNRC1 (proline rich nuclear receptor coactivator 1)
- PSAP (prosaposin)
- QPRT (quinolinate phosphoribosyltransferase)
- RARRES2 (retinoic acid receptor responder 2)
- RPS27L (ribosomal protein S27 like)
- RRAGD (Ras related GTP binding D)
- SERPINB1 (serpin family B member 1)
- SIK1 (salt inducible kinase 1)
- SLC25A4 (solute carrier family 25 member 4)
- SLC26A2 (solute carrier family 26 member 2)
- SLC2A3 (solute carrier family 2 member 3)
- SORL1 (sortilin related receptor 1)
- SOX4 (SRY-box transcription factor 4)
- SPR (sepiapterin reductase)
- ST6GAL1 (ST6 beta-galactoside alpha-2,6-sialyltransferase 1)
- STK38L (serine/threonine kinase 38 like)
- TNNC1 (troponin C1, slow skeletal and cardiac type)
- TNNT1 (troponin T1, slow skeletal type)
- TPP1 (tripeptidyl peptidase 1)
- VAT1 (vesicle amine transport 1)

Down-regulated or lower (109):
ASF1B, ATAD2, BMP2, CA2, CCNA2, CCND1, CCND2, CCNE2, CCNF, CDC25A, CDC45, CDC6, CDCA8, CDK1, CENPU, CSE1L, CTPS1, CXCL14, DCK, DDX39A, DDX3Y, DHFR, DNMT1, DONSON, DTL,
EFHD2, EHF, EPHA3, EXO1, F3, FABP5, FBL, FEN1, FOSL1, FOXM1, GINS1, GINS2, GTSE1, HAT1, IFRD2, JUN, KCTD12, KDM5D, KIF20A, LIG1, MAMLD1, MCM10, MCM2, MCM3, MCM4,
MCM5, MCM6, MCM7, MELK, MYBL1, MYCBP, NASP, NCAPG, NCAPH, NEIL3, NFIB, NRGN, NRP1, NUP107, ORC6, PARP2, PBK, PCNA, PITX1, POLA2, POLE2, PRKACB, PRKDC, RAD51AP1, RANBP1,
RFC3, RFC4, RNASEH2A, RRM1, RRM2, RRS1, SERPINE2, SFRP1, SHCBP1, SLC4A4, SOBP, SPDL1, SPRY2, SRM, SRSF10, SRSF7, ST3GAL5, SUV39H1, TACC3, TACSTD2, TIMELESS, TIMP3, TK1, TMEM158, TNC,
TOP2A, TRIP13, TUBG1, TYMS, UBE2C, UBR7, WNT5A, ZFP36L1, ZWINT

Gene list: LJP006 HS578T 24H-WZ-4-145-3.33
